Gene list: Vandetanib_Hs 766T
Species: Homo sapiens
Database: Harmonizome dataset Tahoe Therapeutics Tahoe 100M Perturbation Atlas
Description: Vandetanib perturbation in Hs 766T cell line (Tahoe Therapeutics)
Set type: drug perturbation
Association: gene-drug perturbation associations by differential expression of gene following drug perturbation
Measurement: gene expression by RNA-seq

Increased expression (100):
CD55, PDE4D, AHNAK, PDLIM5, ITGA2, PRELID2, MYOF, CEMIP, ST3GAL6, LMO7, FLNB, ASPH, MTSS1, PHLDB2, OSMR, KIAA1217, DPYD, SLC5A3, EFNA5, VCL, EXT1, FOXO1, PALM2AKAP2, IL1RAPL1, PSD3,
FNIP1, NRIP1, PICALM, MACF1, GPRC5A, HERC4, AKAP13, CUL4B, FNDC3B, DOCK5, RAB10, CTNNA1, SLC45A4, DSCAM, VMP1, ARFGEF2, AOPEP, NCOA3, NAB1, CANX, CLIC4, ITGA6, NFAT5, NDE1, RIN2,
BCAR3, PTPN12, FOXP1, HIVEP1, ARHGAP21, MECOM, ATXN1, RERE, SERINC3, SMYD3, EXOC4, IMMP2L, CTNND1, ITCH, TBC1D22A, NEK7, SEPTIN9, EGFR, JMJD1C, RAD51B, STC1, INTS6, PTPN13, ARRDC3, HIVEP2,
SLC35F3, LUZP1, ANO6, SMAD3, ITGA3, CD44, FN1, KIF16B, SMG1, SLC38A2, MDM2, KDM6A, METTL15, PTK2, RABGAP1L, RAI14, MCL1, LAMC1, KDM4C, EXOC6B, ENO1, DGKH, CDK6, PAN3, N4BP2L2

Decreased expression (100):
- TMSB10 (thymosin beta 10)
- MT2A (metallothionein 2A)
- TIMP3 (TIMP metallopeptidase inhibitor 3)
- NDRG1 (N-myc downstream regulated 1)
- RPS6 (ribosomal protein S6)
- PTMA (prothymosin alpha)
- POTEF (POTE ankyrin domain family member F)
- GAPDH (glyceraldehyde-3-phosphate dehydrogenase)
- RPS8 (ribosomal protein S8)
- ANXA1 (annexin A1)
- RPS21 (ribosomal protein S21)
- LMNA (lamin A/C)
- GNAS (GNAS complex locus)
- IFITM3 (interferon induced transmembrane protein 3)
- IGF2 (insulin like growth factor 2)
- LOC112694756 (uncharaterized LOC112694756)
- S100A10 (S100 calcium binding protein A10)
- RPS19 (ribosomal protein S19)
- RPLP1 (ribosomal protein lateral stalk subunit P1)
- PPDPF (pancreatic progenitor cell differentiation and proliferation factor)
- B2M (beta-2-microglobulin)
- RPS12 (ribosomal protein S12)
- RPL35A (ribosomal protein L35a)
- RPL11 (ribosomal protein L11)
- FTL (ferritin light chain)
- RPS3 (ribosomal protein S3)
- SH3BGRL3 (SH3 domain binding glutamate rich protein like 3)
- RPL23 (ribosomal protein L23)
- S100A6 (S100 calcium binding protein A6)
- RPLP2 (ribosomal protein lateral stalk subunit P2)
- RPS13 (ribosomal protein S13)
- RPL37A (ribosomal protein L37a)
- S100A2 (S100 calcium binding protein A2)
- EZR (ezrin)
- S100A9 (S100 calcium binding protein A9)
- YBX1 (Y-box binding protein 1)
- RPS27 (ribosomal protein S27)
- S100A11 (S100 calcium binding protein A11)
- RPL34 (ribosomal protein L34)
- PSMA7 (proteasome 20S subunit alpha 7)
- RPL37 (ribosomal protein L37)
- RPL5 (ribosomal protein L5)
- HSP90B1 (heat shock protein 90 beta family member 1)
- IFITM1 (interferon induced transmembrane protein 1)
- RBM39 (RNA binding motif protein 39)
- RACK1 (receptor for activated C kinase 1)
- RPL36 (ribosomal protein L36)
- HLA-B (major histocompatibility complex, class I, B)
- HSPG2 (heparan sulfate proteoglycan 2)
- MT1X (metallothionein 1X)
- RPL12 (ribosomal protein L12)
- H1-0 (H1.0 linker histone)
- DSTN (destrin, actin depolymerizing factor)
- LAMA5 (laminin subunit alpha 5)
- CNRIP1 (cannabinoid receptor interacting protein 1)
- RPS2 (ribosomal protein S2)
- RPL35 (ribosomal protein L35)
- RPL31 (ribosomal protein L31)
- CYB5R3 (cytochrome b5 reductase 3)
- CSTB (cystatin B)
- GUK1 (guanylate kinase 1)
- RPS14 (ribosomal protein S14)
- HMGA1 (high mobility group AT-hook 1)
- EMP1 (epithelial membrane protein 1)
- HSP90AA1 (heat shock protein 90 alpha family class A member 1)
- SLC2A1 (solute carrier family 2 member 1)
- EFHD2 (EF-hand domain family member D2)
- DPM1 (dolichyl-phosphate mannosyltransferase subunit 1, catalytic)
- RPL19 (ribosomal protein L19)
- RPS25 (ribosomal protein S25)
- P4HB (prolyl 4-hydroxylase subunit beta)
- KRT17 (keratin 17)
- RPS17 (ribosomal protein S17)
- KRT14 (keratin 14)
- ATP5F1E (ATP synthase F1 subunit epsilon)
- UQCRB (ubiquinol-cytochrome c reductase binding protein)
- RPS29 (ribosomal protein S29)
- RPS16 (ribosomal protein S16)
- SEC61G (SEC61 translocon subunit gamma)
- ERO1A (endoplasmic reticulum oxidoreductase 1 alpha)
- COX4I1 (cytochrome c oxidase subunit 4I1)
- BSG (basigin (Ok blood group))
- MUC5AC (mucin 5AC, oligomeric mucus/gel-forming)
- FTH1 (ferritin heavy chain 1)
- NUCB2 (nucleobindin 2)
- LGALS1 (galectin 1)
- PFN1 (profilin 1)
- RPL36A (ribosomal protein L36a)
- RPL28 (ribosomal protein L28)
- RPL8 (ribosomal protein L8)
- LOC102724023 (glutamine amidotransferase class 1 domain containing 3B)
- FSCN1 (fascin actin-bundling protein 1)
- RPL18 (ribosomal protein L18)
- TAF1D (TATA-box binding protein associated factor, RNA polymerase I subunit D)
- RPL17-C18orf32 (RPL17-C18orf32 readthrough)
- HMGB1 (high mobility group box 1)
- RRBP1 (ribosome binding protein 1)
- TMSB4X (thymosin beta 4 X-linked)
- ISG15 (ISG15 ubiquitin like modifier)
- RPN2 (ribophorin II)
